Organism: Homo sapiens
Source: CM4AI KOLF21J CRISPRi Gene Perturbation Atlas, Harmonizome

Up-regulated genes (224):
A4GALT, ACER1, ADAM29, ADCY4, AFF2, AKR1C2, ALPG, ANAPC7, ANGPTL6, ANKRD55, APOD, ARL13A, ARL5B, B3GNT6, B4GALNT2, BFSP2, BMP3, BRINP2, BTC, C17orf107, C1orf141, C1orf162, C5AR2, C7, CAGE1,
CAMK2A, CARF, CASS4, CD300A, CDK5R2, CERKL, CFAP126, CFAP47, CFAP65, CFAP97D2, CGA, CHAT, CHD5, CLIP4, COMMD3, COMP, CRYAA, CSTA, CTSF, CTXND2, CXCL17, CYBB, DBX2, DCN, DDC,
DDX42, DEFB131B, DLX2, DPM1, EDAR, ESF1, ETV3L, FABP12, FBXL18, FBXL20, FCAR, FCN3, FDPS, FGD2, FNDC8, FOSB, FOXC1, FOXP3, GABRA4, GABRD, GADL1, GBGT1, GFER, GHRH, GLOD5,
GLRX5, GMCL2, GOLGA8M, GPR26, GPR61, GRAP2, GTF2E1, H3C3, HAO2, HES3, HHIPL2, HIC1, HTR3D, IL12A, ILDR2, IMMP1L, INHA, ISM2, ITGAM, KANTR, KCNK3, KCNK4, KCNT1, KCTD4, KIAA1210,
KLK15, LCN2, LDHAL6B, LILRB3, LOC107986837, LOC124906892, LOXHD1, LOXL4, LRIT3, LRTM3, MAGEC3, MAGED4, MAL, MASTL, MCHR2, MMP3, MS4A15, NAPSA, NDEL1, NIM1K, NKX3-1, NR0B1, NR1H2, NXF3, OOSP3,
OR2A42, OR2AG1, OR4D9, OR5V1, OTOG, P2RY13, PADI1, PGLYRP2, PKHD1L1, PNPLA2, PPAT, PPP1R3A, PRG2, PRND, PROZ, PTGIR, PTH, PTH2, PTPN22, PTPRC, PYGM, PYHIN1, RAET1E, RCBTB1, RD3,
RGPD3, RGS8, RHAG, RHEX, RIIAD1, RNF224, ROPN1L, RPP38, RS1, RSPO1, RTN4RL1, RWDD1, S100A1, SCAF1, SCEL, SERPINA10, SERPINB11, SERTM2, SGPP2, SHD, SIMC1, SLAMF1, SLC10A5, SLC23A3, SLC25A38,
SLC26A4, SLC7A13, SLX1B, SMIM38, SNRPA, SOX14, SQLE, STEAP2, STING1, STK39, SULT2A1, SYCN, SYTL2, TAF6, TBX1, TBX3, TCF15, TDO2, TG, TGFB3, THTPA, TMEM89, TMPRSS13, TMPRSS6, TNFSF15,
TOB1, TP63, TRAPPC3L, TRIM55, TRIM60, TSKS, TSLIG3C, TTC22, TTF1, TTYH2, UNC45B, UNC80, UROD, VCAM1, VDR, WDR93, YPEL4, ZEB2, ZNF212, ZNF628, ZNG1A, ZP1, ZPLD1, ZSWIM2

Silenced gene: USP3
